Shh Forelimb Null GSE58645
Mus musculus, Enrichr library RNA-Seq Disease Gene and Drug Signatures from GEO

Study: GSE58645
Set type: genes differentially expressed between conditions of a GEO RNA-seq study
Resource: http://www.ncbi.nlm.nih.gov/geo/

Up-regulated or higher (499):
Abl1, Adamts10, Adamts9, Adcy6, Add1, Adgre5, Adgrl2, Afdn, Aff3, Afp, Agrn, Ahnak, Alcam, Aldh2, Alx4, Amotl1, Ankrd11, Anxa2, App, Arglu1, Arhgap29, Arhgef12, Arhgef25, Arhgef40, Arl6ip1,
Arrdc3, Asb4, Asph, Aspm, Atrnl1, Atrx, Atxn7l3b, Axin2, Bambi, Baz1b, Baz2b, Bclaf1, Bmf, Bmp1, Bnip3l, Brd7, Brd8, Cacna1c, Cacna1g, Cald1, Calm2, Calm3, Calr, Capn2, Capza1,
Cbx1, Ccng2, Ccnl2, Cdc42bpa, Cdc42bpb, Cdh11, Cdh3, Cdk5rap2, Cdkn1b, Cdkn1c, Cdo1, Cdon, Cenpe, Cfdp1, Chd2, Chd3, Chd4, Chd6, Chd9, Chmp4b, Clic1, Clip1, Clk1, Clta, Cnn3,
Cntrl, Col1a1, Col1a2, Col26a1, Col2a1, Col3a1, Col4a1, Col4a2, Col5a2, Copg2, Cox7a2l, Cped1, Crabp1, Crabp2, Csnk1a1, Csnk1d, Ctnnb1, Ctnnd1, Cttn, Cul7, Cwc22, Cyth3, Dbn1, Dcaf8, Dchs1,
Ddah2, Ddb1, Ddx17, Ddx5, Ddx6, Dek, Dlg5, Dlgap5, Dnmt3a, Dpysl2, Dsp, Dst, Dtx3, Dync1h1, Eef1a1, Eef1b2, Eef1g, Eef2, Ehmt2, Eid1, Eif2s3x, Eif3e, Eif3h, Eif4a2, Eif4b,
Eif4h, Emilin1, Eml4, Enah, Epb41, Epb41l3, Epha3, Ephb4, Exoc4, Ezh2, Fam168b, Fat1, Fat4, Fbln2, Fbn1, Fbn2, Fbxl19, Fgfr2, Fibin, Fip1l1, Flna, Flnb, Fmnl2, Fn1, Foxp1,
Frem2, Frmd6, Fstl1, Fth1, Ftl1, Fzd1, Fzd10, Gabarap, Gas1, Glg1, Gli3, Gm10175, Kpna2rt, Rps18-ps6, Gm10275, Gm15387, Gm15500, GM15662, Gm15772, Gm17131, Gm17132, Rpl35rt, Gm21092, Gm28438, Gm29013,
Gm42669, Gm42785, Gm42927, Gm4332, Gm45038, Gm5619, Rps7-ps3, Gm7666, Gnas, Gnb1, Golga4, Gpc3, Gprasp1, Grb10, Gria2, H1f1, H2az2, H3f3a, H3f3b, H4c3, Hadha, Hbp1, Hdac2, Hddc3, Herc2,
Hmgb1, Hnrnpa0, Hnrnpc, Hnrnpl, Hnrnpr, Hp1bp3, Hsp90ab1, Huwe1, Id1, Id2, Id3, Ift172, Ift46, Ift74, Igf1, Igf2r, Igfbp2, Igfbp5, Ik, Ilf3, Ing4, Ip6k2, Iqgap1, Irx3, Itga4,
Itgb5, Itm2b, Itm2c, Kat6b, Kctd12, Kdm2a, Kdm3a, Kdm4a, Kdm5b, Kdm5c, Kidins220, Kif26b, Kifap3, Klhdc10, Klhl24, L3mbtl3, Lama2, Lamb2, Lars2, Ldhb, Lgals1, Lhfpl2, LHFP, Lhx2, Lhx9,
Lifr, Lix1, Lmnb1, Lpin2, Lrp1, Lrp4, Lrp6, Luc7l2, Luc7l3, Mab21l1, Mab21l2, Macf1, Maged1, Maged2, Map4k4, Marcks, Matr3, Mdc1, Mdk, Mecom, Med13l, Megf6, Megf8, Meis1, Meis2,
Mex3b, Mfap4, Mib1, Mki67, Mme, Mprip, Msx1, Msx2, mt-Co3, Mxd4, Myh10, Myh9, Myl6, Naca, Narf, Nasp, Nbea, Ncapd2, Nedd4, Neo1, Nes, Nfat5, Nfatc4, Nisch, Nkd2,
Noct, Nono, Notch2, Notch3, Nrep, Nucks1, Nudt3, Numa1, Nynrin, Oga, Osbpl8, Ostc, Oxct1, Pabpc1, Papss1, Pard3, Parp1, Pbx1, Pbx3, Pcdh18, Pdcd4, Pdgfra, Pdgfrb, Pdia3, Pdxdc1,
Peg10, Peg3, Pgrmc1, Phf14, Pik3r1, Pik3r3, Pkdcc, Plcg1, Plin3, Plk2, Plxnb2, Pnisr, Pnrc2, Ppp1r12a, Ppp1r9a, Prkd3, Prrc2b, Prrx1, Prrx2, Psap, Psip1, Psma4, Pth1r, Ptk7, Ptma,
Ptn, Ptpn13, Ptprf, Ptprs, Pxdn, Rack1, Rad21, Raly, Rb1cc1, Rbfox2, Rbm39, Rbm5, Rbmx, Rcn1, Rcn3, Rdx, Rimklb, Rmnd5a, Rnf150, RP23-74O12, Rpl13a, Rpl17, Rpl22, Rpl23, Rpl26,
Rpl3, Rpl34, Rpl36a-ps2, Rpl37a, Rpl39, Rpl4, Rpl7, Rpl7a-ps11, Rpl9, Rplp0, Rplp2, Rps12-ps3, Rps13, Rps15a, Rps17, Rps19-ps6, Rps2-ps13, Rps20, Rps27a, Rps3, Rps3a1, Rps4x, Rps6-ps4, Rps8, Rps9,
Rpsa, Rsrp1, S1pr3, Sbf1, Scube3, Sdc2, Selenop, Sem1, Sema3a, Serpinh1, Sesn3, Setd2, Sf3b2, Sh3bgrl, Ska2, Skp1, Slit2, Slitrk6, Smad5, Smarca1, Smarca4, Smarcc1, Smarcc2, Smarce1, Smc1a,
Snrnp70, Son, Sox11, Sox4, Sparc, Specc1l, Spin1, Srrm2, Srsf5, Srsf6, Ssbp3, Stmn1, Sulf2, Svil, Sympk, Syne2, Tanc1, Tceal9, Tcf12, Tcf25, Tcf4, Tenm3, Tgfb2, Tgfbi, Tgfbr1,
Thap12, Tia1, Tln1, Tmem132c, Tmem164, Tmem72, Tmpo, Tmsb4x, Top2b, Tpm3-rs7, Tpm4, Tpt1, Tpt1-ps3, Trip12, Trp53inp1, Tsc22d1, Tspan3, Tspyl1, Ttc3, Tulp4, Tut7, Twist1, Txnip, U2af2, Ubb,
Ubc, Ube2h, Ubr4, Usp11, Usp47, Utrn, Vcam1, Vim, Wbp1, Wdr6, Wls, Wnk1, Wsb1, Yap1, Ybx1, Ythdc1, Ywhae, Zfhx3, Zfhx4, Zfp618, Zfp644, Zim1, Zfp462, Zfp740

Down-regulated or lower (498):
Aars1, Abce1, Abcf2, Acly, Actb, Actl6a, Adgra3, Adsl, ADSS, Agps, Aldoa, Amd1, Apex1, Arid3a, Asns, Atf4, Atp5f1b, Atp5mc3, Azin1, B3galnt2, Bcat1, Birc6, Blmh, Btaf1, Btf3,
Bub1, Bub3, Bud31, Bzw1, Bzw2, C1galt1, Cab39, Cacybp, Calm1, Canx, Capn6, Cbx3, Ccdc107, Ccnb1, Ccnd1, Ccne1, Ccne2, Cct2, Cct3, Cct4, Cct5, Cct7, Cct8, Cd24a, Cdc27,
Cdc42se2, Cdc6, Cdca4, Cdca7, Cdk1, Cdk2ap1, Cdk4, Cdk6, Cdv3, Cep192, Cfl1, Chordc1, Cks1b, Cltc, Cmah, Cnbp, Cops2, Cpa2, Cs, Csde1, Cse1l, Csnk2a1, Ctps1, Ctrc, Cyb5b,
Cyp26b1, Nopchap1, Dars1, Dbf4, Dctpp1, Ddx1, Ddx18, Ddx21, Ddx39a, Ddx39b, Ddx3x, Ddx3y, Dhcr24, Dkc1, Dnajc10, Dock7, Dusp6, Dusp9, Dut, Dynll1, Eef1d, Eftud2, Eif1a, Eif2s1, Eif2s2,
Eif2s3y, Eif3b, Eif3c, Eif3i, Eif3l, Eif3m, Eif4a-ps4, Eif4a1, Eif4e, Eif4g1, Eif5a, Elovl6, Elp1, Emb, Eno1, Eno1b, Eogt, Epha4, Eprs1, Etf1, Ets2, Fabp5, Fam91a1, Fdps, Fem1b,
Fkbp4, Fndc3c1, Frem1, Frzb, Fscn1, Ftsj3, G3bp1, G3bp2, Gapdh, Gars1, Gart, Gdi2, Gldc, Gm10053, Gm10123, Gm13394, Gm14681, Gm15459, Mtrnr2l7, Gm28635, Capza1-ps1, Ncoa4-ps, Gm8203, Gm8355, Gmfb,
Gmps, Gnl3, Gnl3l, Golm1, Golph3, Gpt2, Gpx1, Grem1, Gspt1, Gtpbp4, H1f3, H1f4, H1f5, H2ac11, H2ac7, H2az1, H2bc12, H2bc13, H2bc14, H2bc3, H2bc4, H2bc6, H2bc7, H2bc8, H2bc9,
H3c10, H3c3, H3c6, H3c7, H4c16, H4c4, Hand2, Hat1, Hba-x, Hbb-bh1, Hbb-bt, Hbb-y, Hdlbp, Heatr1, Hells, Hey1, HIST1H2AP, H4c18, H3c13, H3c15, Hk2, Hmga1b, Hmgcr, Hmgcs1, Hmgn1,
Hnrnpa1, Hnrnpab, Hnrnpk, Hoxa10, Hoxa13, Hoxa9, Hoxd10, Hoxd11, Hoxd12, Hoxd13, Hprt1, Hsp90aa1, Hsp90b1, Hspa4, Hspa5, Hspa8, Hspa9, Hspd1, Hyou1, Iars1, Idi1, Igf2bp1, Insig1, Ints2, Ipo11,
Ipo5, Ipo7, Itgav, Itm2a, Ivns1abp, Jag1, Kars1, Kdm5d, Kif15, Kif20a, Kif5b, Kpna1, Kpna2, Kpnb1, Lamb1, Larp4, Lbr, Ldha, Lims1, Lin28b, Lin7c, Lrig3, Lrrc59, Lsm3, Manf,
Map1b, Mapk6, Mapre1, Mat2a, Mcl1, Mcm10, Mcm3, Mcm5, Mcm7, Mdn1, Melk, Mest, Mex3c, Mif, Mlec, Mphosph10, Msi2, Msmo1, mt-Atp6, mt-Atp8, mt-Co1, mt-Co2, mt-Cytb, mt-Nd1, mt-Nd2,
mt-Nd4, mt-Nd5, Mthfd1, Mybbp1a, Mycn, Naa25, Nap1l1, Nars1, Ncapg, Ncbp1, Ndc1, Nid1, Nip7, Nme1, Nme2, Nolc1, Nop2, Nop56, Nop58, Npm1, Nrp2, Nsmaf, Nsun2, Nucleolin, Nufip2,
Nup153, Nup155, Nup205, Nup54, Nxn, Oat, Odc1, Orc2, Otud4, Pa2g4, Pafah1b2, Paics, Pam, Pcbp4, Pcna, Pdia4, Pdia6, Pds5a, Pfas, Pfn1, Pgam1, Pgk1, Phb1, Phf5a, Pitrm1,
Pkm, Pkn2, Pmaip1, Pno1, Polr2b, Ppa1, Ppat, Ppia, Ppid, Ppip5k2, Ppp1cc, Ppp1r14b, Ppp2r1b, Prdx1, Prdx6, Prelid1, Prmt1, Prmt5, Psat1, Psmc4, Psmc6, Psmd1, Psmd14, Psmd2, Ptbp1,
Ptcd3, Ptch1, Pum3, Rabggtb, Ralgps2, Ran, Ranbp1, Ranbp2, Rasgef1b, Rbbp7, Rif1, Rlim, Rnd3, Zfp26, Rnf4, Robo2, Rpf2, Rpl10, Rpl10a, Rpl15-ps3, Rpl23a, Rpl3-ps1, Rpl30, Rpl41, Rpl5,
Rpl7a, Rplp1, Rps14, Rps19, Rps2-ps10, Rps25, Rps6ka6, Rpsa-ps10, Rrm1, Rrm2, Rrn3, Rsl1d1, Rsl24d1, Sall1, Scd1, Scd2, Sdad1, Selenoi, Sephs1, Serbp1, Serp1, Set, Sf3b1, Sf3b3, Shmt1,
Sinhcaf, Skp2, Slbp, Slc16a1, Slc20a1, Slc25a5, Slc2a3, Slc38a2, Slc39a10, Slc7a6, Slf2, Smarca5, Smc2, Smchd1, Sms, Smu1, Snrpa1, Snrpe, Snu13, Snx5, Socs2, Spred1, Sqle, Srsf1, Srsf10,
Srsf2, Srsf3, Srsf7, Ssr3, Ssrp1, Stip1, Strap, Sumo1, Sumo2, Syncrip, Tasor2, Tbl3, Tcea1, Tceal8, Tcp1, Tex10, Tfrc, Thoc1, Timm23, Tkt, Tmed2, Tmem167, Tnks2, Tnpo1, Tnpo3,
Tomm70a, Top2a, Tpi1, Tpm3, Tpp2, Tpx2, Tra2b, Trim71, Tspan6, Tsr1, Ttll4, Tuba1b, Tubb5, Tubb4b, Txndc5, Txnl1, Txnrd1, Uba1, Uba2, Ube2i, Ube2l3, Ube3a, Uck2, Uggt1, Uhrf1,
Umps, Usp14, Usp15, Usp39, Utp15, Utp20, Utp4, Uty, Vcan, Vdac2, Wdr3, Wdr36, Wdr43, Wdr75, Wdr77, Wnt5a, Xpo5, Xpot, Ywhaq, Zfas1, Zfp266, Zfp275, Zfp280c
